# ZNF148 KD HUMAN GSE31092 CREEDSID GENE 2162 UP

Organism: Homo sapiens
Source: ChEA3 benchmark signatures
Content: genes that go up after a single transcription factor is knocked out, knocked down or overexpressed (GEO study)

Genes (305):
GLO1, SLC25A3, SEPHS2, NPTN, SERF2, SKP1, CD63, SOD1, WDR45B, HSBP1, PAFAH1B3, POLR2G, TCEAL4, HMGCS1, RHOA, RPS2, RPL6, ECHS1, DYNLT1, H3-3B, SDHA, ELOVL6, AP3S1, RPL31, VIM,
KIF5B, RPL35, B4GALT2, NONO, CRYZ, NDUFS2, COX7C, EIF4G2, PABPC3, IDH1, TMEM97, DSTN, HSPB1, CNIH4, PTTG1IP, PTTG1, MRPL57, GTF3A, WSB2, RPL13AP6, NDUFA1, ATP5F1A, ALDH9A1, RPL15, EEF1A1,
QARS, TMEM248, TKT, PPIF, PFKP, NDUFS5, CKLF, RPL37A, RPS25, RPL38, NME1-NME2, ATP5MC3, RPL22, STK26, NUCB2, CYB5R3, SDHAP1, VPS26A, EID1, UQCR11, TRIAP1, HIGD1A, MRPL15, TBCA, ATP5MC1,
KPNA2, BEX1, SDCBP, TNPO1, NFE2L2, MYH10, ATP5F1B, TSC22D1, NOP53, UCHL3, BOLA2, LSM7, GNG5, AKR1C1, ANXA2, NDUFAF3, UQCRH, NDUFC1, ITGAE, ASAH1, ATP5ME, MDH2, CD164, PPT1, SRI,
ARPC1A, BNIP3L, HMGCR, PGAM1, RPS4X, RTL8C, IRF6, FTL, RPS27, CDK4, ATP5MC2, COX5B, RPL36A, PLEKHB2, ATP1B3, HCLS1, TOMM7, PPA1, GNL3, RNH1, IMPDH1, BST2, NDUFB2, LMNB1, TSPYL1,
RPL17, SAC3D1, PSMB5, IFI27, MAPK6, BLOC1S5, MIF, IARS2, GPX1, EPB42, PLP2, TAF10, ELOB, UBP1, LAPTM4B, MRPL12, TMEM147, TSPO, XPO1, PRKAR2B, HIGD2A, PDCD5, VAT1, ISOC2, CREG1,
RPS20, RPLP1, RPL29, RPS8, MYL6, SRGN, RPL7A, COX6B1, MORF4L2, CD99, NUTF2, GSTP1, S100A10, SUMO4, NPC2, TXN, LAMP2, IMPDH2, TMSB10, CTDNEP1, EEF1A1P9, ELOVL1, RPS15A, COX6C, RPL37,
CSTB, SLC25A6, FBL, CS, SEM1, VAMP3, UBA52, GPI, EIF3L, TIMM8B, RPL11, PRDX4, CYBRD1, ANXA5, MPC2, RPS14P3, RPL23A, KDELR2, HADHB, RPL30, ACAT1, PEBP1, ATP6V0E1, PNMA1, CBX1,
CMTM6, NOMO2, RPL36, COX7A2L, H2AX, RPS15, AKR1C2, EEF2, RPL9, CTSA, MEA1, MGST2, ICAM2, LSM6, EIF4B, UQCR10, ARMCX6, UNG, SNRPF, HSPE1, GCSHP5, SHLD2, IRAK1, CDC25B, GABARAP,
RPS27L, SNRPD2, SPC25, ARL2, SMS, EEF1G, CAP1, LYZ, SUMO2, PRDX1, LYPLA1, TST, GPX4, VAMP8, RPL34, RPS4Y1, RPS24, PABPC1, MTCH2, RPL8, AKR1C3, CTNNB1, RPL13, QDPR, RLIM,
CIRBP, RPL12, RPS19, RPL32, PBK, HSD17B4, DAD1, ATP5PF, RPSA, PFDN2, RAB13, DHCR24, SLC9A6, LRFN4, LRPPRC, IFITM3, RPL39, RPS17, VKORC1, GSTM3, SLC66A2, MSMO1, JPT1, VPS35, CDC50A,
PGRMC1, MPHOSPH6, UQCRQ, NOP10, RPL27, ST13, RPL26, RPL41, LAPTM4A, TSEN34, CISD1, VAPA, RPL13A, UQCRB, ALDOA, TUBB6, PITRM1, COA3, NGRN, CORO1C, SARS1, GSTM2, ACTG1, HMGN3, NDUFAB1,
NDUFA3, ATRAID, GLRX2, DYNC1H1, MUC1
